Gene list: Genes Up-Regulated In Bna4 Suppressor Deletion In Htt103Q Yeasts Vs Control Htt25Q Strain GSE18644
Species: Homo sapiens
Database: Enrichr library HDSigDB Human 2021
Study: GSE18644
Set type: gene signatures collected for Huntington's disease research
Resource: https://www.hdinhd.org/

Genes (501):
AAMP, ABCF2, ABCF2-H2BK1, ABHD4, ABHD5, ACAA1, ACACA, ACACB, ACOD1, ACSL3, ACSL4, ACSS1, ACSS2, ADHFE1, ADIPOR1, ADIPOR2, ADSL, ADSS1, ADSS2, ALAS1, ALAS2, ALDH1A1, ALDH1A2, ALDH1A3, ALDH1B1,
ALDH2, ALG8, ALG9, ALLC, AMD1, AMT, ARV1, ASNS, ASS1, ATAD1, ATE1, ATIC, ATP6V1C1, ATP6V1C2, AZIN1, AZIN2, BCAT1, BCAT2, BRIX1, BUB3, BYSL, CAD, CAMK1, CAMK1G, CAMKK2,
CAP1, CAP2, CAT, CBS, CCNC, CCS, CCT8, CD2BP2, CDA, CDC123, CDC16, CDC25A, CDC40, CDYL, CDYL2, CETN3, CHURC1-FNTB, CIAPIN1, CLPX, CMSS1, COQ9, COX10, COX11, CPOX, CPS1,
CS, CTDNEP1, CTDSP1, CTDSP2, CTDSPL, CTU2, CWC27, CWF19L1, D2HGDH, DCAF13, DCLRE1A, DCPH1, DCTD, DDX10, DDX17, DDX18, DDX24, DDX27, DDX31, DDX5, DDX51, DDX52, DDX54, DGAT1, DHFR,
DHFR2, DHODH, DHRSX, DHX15, DHX33, DKC1, DLAT, DMC1, DNAJA1, DNAJA4, DNTTIP2, DOHH, DOLPP1, DUS1L, DUS2, ECI2, EEF1B2, EEF1D, EEF1G, EID3, EIF2B2, EIF2B4, EIF2S2, EIF3I, EIF4A3,
EIF5A, EIF5A2, EIF5AL1, EMG1, ENDOG, ENO1, ENO2, ENO3, ERO1A, ERO1B, ETF1, EXOC7, EXOG, EXOSC10, EXOSC5, FA2H, FBL, FBLL1, FBP1, FBP2, FDFT1, FEN1, FHIT, FNTB, GALM,
GAR1, GCSH, GGPS1, GID4, GID8, GLDC, GLO1, GNA11, GNA12, GNA13, GNA14, GNA15, GNAI1, GNAI2, GNAI3, GNAL, GNAO1, GNAQ, GNL3, GNL3L, GOT2, GPAA1, GPT, GPT2, GRWD1,
GTF2B, GTF2H2, GTF2H2C, GTF2H2C_2, GTPBP4, GTPBP8, H2AC20, H2AC21, H2AC4, H2AC8, H2AJ, H2AX, HACD1, HACD2, HDDC2, HM13, HMBS, HSD17B4, HSPA4, HSPA4L, HSPH1, IDH1, IDH2, IDO1, IDO2,
IMP3, IMP4, IMPDH1, IMPDH2, ING4, ING5, ISCA1, ISCU, IST1, ISY1, ISY1-RAB43, KARS1, KTI12, LPCAT3, LSS, LYAR, MAGT1, MAT1A, MAT2A, MBOAT1, MBOAT2, MDH2, ME1, ME2, METTL3,
MINPP1, MLH3, MPC2, MRM2, MRPL46, MRPL58, MRTO4, MSI1, MSMO1, MYG1, NAA15, NAA16, NADK, NAGS, NCAPH, NDOR1, NGDN, NHP2, NIFK, NMD3, NOB1, NOC2L, NOC3L, NOLC1, NOM1,
NOP14, NOP2, NOP53, NOP56, NOP58, NSA2, NSMCE4A, NSUN5, NSUN5P2, NTHL1, NUDT12, NVL, ODC1, ORMDL1, ORMDL2, ORMDL3, OTC, OXA1L, OXSM, PABPC1, PABPC1L, PABPC3, PABPC4, PABPC4L, PABPC5,
PCSK9, PDSS1, PDSS2, PDXK, PES1, PEX2, PHB2, PHGDH, PIGC, PIGV, PKLR, PKM, PLA2G4C, PM20D1, PNKP, PNO1, POLR1D, POLR1E, POR, PPCS, PPP3R1, PPP3R2, PPP4C, PPP6C, PRDX3,
PRDX4, PRDX5, PRMT1, PRMT8, PRODH, PRODH2, PRPS1, PRPS1L1, PRPS2, PSAT1, PSMB6, PSMB9, PUDP, PUM2, PUM3, PUS3, PUS7, RACK1, RARS2, RBM19, RBM28, RCL1, RDH12, REV1, RFX2,
RIDA, RIOK1, RNMT, RPAP1, RPE, RPEL1, RPF1, RPIA, RPL10L, RPL11, RPL12, RPL13, RPL14, RPL15, RPL21, RPL31, RPL38, RPL5, RPL6, RPL7A, RPLP0, RPLP0P6, RPN1, RPS17, RPS25,
RPS3A, RPS7, RPSA, RPSA2, RRAGA, RRAGB, RRAS2, RRM1, RRM2, RRM2B, RRN3, RRN3P2, RRP15, RRP36, RRP8, RRP9, RSL24D1, SACM1L, SC5D, SCO1, SCO2, SDAD1, SDHC, SDS, SDSL,
SEC13, SEC22B, SEC61A1, SEC61A2, SF3A1, SFXN3, SFXN4, SFXN5, SHMT1, SHMT2, SIRT2, SIRT3, SLC13A5, SLC16A10, SLC16A11, SLC16A12, SLC16A13, SLC16A2, SLC16A3, SLC16A5, SLC16A6, SLC16A7, SLC20A1, SLC20A2, SLC25A10,
SLC25A15, SLC25A20, SLC25A21, SLC25A28, SLC25A29, SLC25A31, SLC25A34, SLC25A35, SLC25A37, SLC26A11, SLC30A1, SLC30A10, SLC35B4, SLC35E1, SLC35F5, SLC36A1, SLC36A4, SLC4A4, SLC5A5, SLC66A1, SLC7A10, SLC7A11, SLC7A13, SLC7A5, SLC7A6,
SLC7A7, SLC7A8, SLC7A9, SMAP1, SMAP2, SPOUT1, SQLE, SRR, STIMATE, STXBP1, STXBP2, STXBP3, SUCO, SURF6, SYS1, TBC1D20, TBP, TBPL2, TEX10, THUMPD1, TIA1, TIMM22, TIMM23, TIMM23B, TLCD4,
TM9SF2, TM9SF4, TMEM33, TRMT11, TRMT13, TRMT44, TSEN2, TSR3, TTC4, TUBA1A, TUBA1B, TUBA1C, TUBA3C, TUBA3D, TUBA4A, TUBA8, TUBB, TUBB1, TUBB2A, TUBB2B, TUBB4A, TUBB4B, TUBB6, TUSC3, UBE2C,
UBE2R2, UBE3D, UNC50, UTP11, UTP15, UTP18, UTP23, UTP3, UTP6, VCPKMT, VDAC1, VDAC2, VDAC3, WDR3, WDR36, WDR4, WDR74, WDR76, XPNPEP3, XPR1, XRCC5, YIF1A, YIF1B, YWHAE, ZC3H14,
ZNF593
